# ZNF599

Organism: Homo sapiens
Source: CM4AI KOLF21J CRISPRi Gene Perturbation Atlas, Harmonizome

Up-regulated genes (246):
FAM86B1, TMPRSS11F, SMIM20, TEKT5, SCRT2, KCNK3, PRDM5, CYP1A2, SMARCA4, C6orf58, ALAS2, DNMT3L, MARCHF10, LOC107986837, PLCB2, NT5C1A, TSGA13, GALR2, ATP13A5, SLC41A1, HP, SULT1C3, ITPKA, LVRN, SPNS3,
GATA4, MYH13, DEFB107B, SIGLEC1, PPP1R14C, ST18, PODXL, PRR35, TAS2R42, S100G, SLC22A25, PPID, UPK1B, SIX6, ACP4, CD8B2, CUTC, FRK, LRFN3, LOC124906892, TWIST1, CELA3B, MGAT4D, SELPLG, JPH3,
ECM1, TWIST2, VCX3A, TNFSF9, KLK3, INSR, SERTM1, LNP1, IRF8, KRT78, CCDC83, CDH10, OR14A2, ITK, ZNF653, ZCCHC12, OR51I2, PTH1R, CYP4A22, MARCHF8, FCGR1A, PRG3, C10orf105, APOBEC3A, PRG4,
FUT3, MKRN3, LURAP1L, TOMM7, STMND1, CACNA1S, KLLN, ARMS2, GYPE, FAM161B, TBX15, ETV2, NANOGNB, OIT3, RASAL3, CFHR3, EBF2, DSG3, CSAG2, SRD5A2, OGA, KLF9, PSKH2, CALM2, HES3,
SPG11, ICMT, NPAS4, CDC16, EHD4, NOTUM, TMIGD2, LTB, MYPN, SMIM22, PODN, CAPN14, ZMYM6, CPA2, MS4A15, TCAF2, SERPINB3, CSNK1G3, PITX2, VAX2, RRP1B, NHP2, CRH, WHAMM, ITGB4,
PKP1, COX6A2, IGFL2, RASSF1, FABP12, DGAT2L6, LIMK1, ZNF441, GPRASP3, DHRS7C, NT5DC4, OLIG2, FYB1, RBBP8NL, RDH16, ASB17, DLX4, MERTK, PRL, METTL27, GPATCH2L, HNF1B, CRYBB2, FAM186A, CEBPE,
PPP1R3A, AFAP1L2, ARL13B, CLK3, DPEP2NB, TUBA3D, DUXB, S100A2, GH1, TMEM235, CLEC4C, PRSS48, DSG4, MYOM3, TRPV2, AGPAT3, ANKRD20A1, VWA3B, IHO1, CGA, TERB2, SLC46A2, RP9, TDO2, PRAM1,
HSBP1, C3AR1, EMP1, ADAMTS8, TM4SF1, TEX12, LTV1, RNASE6, NACA2, SLC30A4, REEP2, PDE7B, GNB1L, IL19, WNT3A, GPCPD1, FBXO40, UBQLNL, SMCO3, LDB3, PDC, LYZ, MZB1, PDIA6, LGSN,
ASB12, SDR42E1, NKX2-2, MUCL3, GSDMB, TAS2R50, LRRD1, MYL2, OTUD6A, ZACN, ST6GALNAC2, NME1, TBC1D28, BPGM, PARP3, TLR1, OR5P3, PTPN5, PAX9, H2BC3, SLCO2B1, XCL1, UROC1, BMP3, OR56A3,
VCX3B, PIGZ, P2RX7, DRC5, PDIA2, PROKR1, GABRR1, NDUFB8, C13orf46, THTPA, ARHGEF2, SH2D1B, C22orf31, PARP2, HABP2, SOWAHB, PNMA5, OR10AG1, KNG1, MEIOB, C15orf62
